Gene set: Per2 Bmal1 Dna Binding GSE93318 1
Species: Mus musculus
Database: Enrichr library RNAseq Automatic GEO Signatures Mouse
Study: GSE93318
Set type: genes differentially expressed between conditions of a GEO RNA-seq study

Up-regulated or higher (250):
Twist2, Oasl1, Lfng, Kbtbd11, Tmem238, Gm9843, H2ac18, Samd1, Scand1, Unc119, Tssk6, Smim3, Rasip1, Egr2, Enpp1, Dpysl2, Hspd1-ps3, Ccdc85b, Itgb3, H2ac6, Plpp3, S2bpcox16, Pfkfb3, RP24-78F23.1, Flrt1,
Tubb2b, Gm5050, Tle1, Pdlim4, Gm15470, Cilp2, Gm12070, Chst7, AA414768, Gm9913, Itpka, Egln3, HIST1H2AP, Spon2, Tbcc, Zfp771, Rpl36a-ps2, Hopx, Slc1a3, Ank1, Dyrk3, Pdxk, Ctnnbip1, Dynlt1a, Asap3,
Glis1, Endog, Socs1, Nrep, Hnrnpa0, Mxi1, Eif5a2, Cdr2l, Gm5940, Junb, Mafb, Cry1, Egr3, Mnt, Igflr1, Ch25h, Glrx, Igsf3, Pik3ip1, Spr, Medag, Flrt2, Kctd17, Vegfd, Mrnip,
Nr2f2, Gper1, Rnf150, Foxred2, Sfrp2, Tmem160, Ccdc85c, Zfp708, RP23-145I16.3, Hlf, Eml1, Ptch1, Rps16-ps2, Gm10132, Evc, Id1, Ier2, Sh3kbp1, Tubb2a, Ier5, Mthfd1l, Ccn4, Efnb1, Sox4, Tbc1d16,
Chst1, Kif21b, Foxf2, Dusp6, Gm28661, Txnip, Clip4, Fam131b, Rps2-ps6, Ephb3, Sp8, Bmf, Ndrg1, Cebpd, Gm20482, Abhd8, Pitx1, Hlx, Klf10, Foxo6, Synm, Gm9887, Gm3200, Pla2g7, Tef,
Cxcl10, Cited2, Ier5l, Dexi, Gpr153, Il18rap, Cd276, Mex3b, Gm11511, Gm9794, Rtn4r, Sac3d1, Man1c1, Ephb4, Plat, Rps12l1, CAAA01147332.1, Hey1, Tes, Pgf, Gm10233, Nfe2l3, Hic2, Rpl10-ps3, Gata6,
Scn1b, Tubb5, Arrdc4, Cd248, Cpm, H1f10, Wee1, Sbk1, Mmp28, Ugt1a6b, Cx3cl1, Gm14400, Tubb3, Tubb6, Hes1, Gm1866, Lrrc75b, Ralgds, Tmem200b, Gm5913, Cry2, Rps8-ps4, Hmgb1-ps3, Gjb3, Cables1,
Bhlhe40, Mapk8ip1, Phlda3, Dact3, Rpl15-ps6, Gm15429, Glt8d2, Dvl2, Cpt1a, Snai1, Rps27a-ps3, Steap3, Gm5527, Rps18-ps1, Plekhg5, Hspa1b, Bhlhe41, Gm12168, RP23-182C11.3, Has2, Gm27021, 1700020L24Rik, Fam20c, Irf2bp2, Tlr2,
Cebpa, Lef1, Gm11410, Ptgir, Gm7331, Fgf2, Scx, Maml3, Gm10290, Rnf149, Foxq1, Sox9, Gm7816, Igf1, Tsc22d3, Gm2423, Gas1, Ifnz, Gp1bb, Fam171a2, Gpr155, Vdr, Rasgef1b, Spring1, Esm1,
Shf, Nr2f6, Arrdc3, Gm17084, Gm7332, Rnf122, Rgcc, Coprs, Gm5537, Arc, Cdh3, Abca1, Duoxa1, Pkp1, Atoh8, H2bc8, Jund, Timm23, Gm9755, Cdk2ap1rt, Ciart, Marcks, Gm10080, Hnrnpa1l2-ps, Rpl21-ps8

Down-regulated or lower (249):
Nopchap1, Kif5c, Cavin4, Cldn10, Arid3b, Adgrg2, Arhgap40, Cxcl12, Stambpl1, Mical2, Hecw2, Nfat5, Fau, Myo10, Rai1, Ppp3ca, Nisch, Pknox2, Trpv3, F13a1, Nrg1, Sema3g, Fosl2, Csf3, Ctns,
Il6st, Zxdc, Larp1b, Tmem245, Zmiz1, Utp14b, Colec10, Tgfb3, Spcs3, Cmah, Npy2r, Loxl4, Tmem266, Shpk, Enpp2, Rxfp1, Ern1, Adamtsl1, Aff3, Gclc, Nr1d1, Vezf1, Ywhaq, Tmem171, Gvin-ps2,
Tnnc1, Spaar, Cmya5, Zbed6, Gdf7, Tgtp1, Flnc, Slc13a3, Samd4, Trp63, Mreg, Ccdc86, Senp6, Syne2, Tmod1, Gm37515, Ptpn5, Gm13772, Klhl41, Thbs2, Plekhg3, Gm13981, Prr5l, Gm10273, Swap70,
Kdr, Fnip2, Nr1d2, mt-Nd4l, Rtl3, Lamc2, Aspa, Atf3, Ubb-ps, Zfp52, Zfp968, Kcnj15, Nrn1, Sybu, Mboat2, Agfg1, Gm5518, Hmcn1, Gemin5, Zc3h11a, Tmem86a, Hat1, Sytl5, Fbxo30, Ccn1,
Sned1, Prkd3, Fabp5, Gadd45g, Mycbp, Smg1, Rreb1, Alox12, Neb, Gm4294, Ehd4, Rnd1, Zbtb20, Hpgd, Jade1, Olfm2, Galnt11, Bmp8a, Npr1, Kansl2-ps, Amigo2, Greb1, Lrrc8c, 5031439G07Rik, Tspan13,
Fbxw17, Ssr3, Arhgef3, Tacc1, Faxdc2, Stard13, Spata31e4, Lipg, mt-Nd3, Bcl9, Pim1, Gm5526, Atg4a-ps, Lurap1l, Krtap1-5, Pip5k1b, Rev3l, Il6ra, Lifr, Col8a1, Rpl36a-ps1, Tmed2b, Tax1bp3, Fgd3, Irf4,
Zbtb38, G6pdx, Atl2, Elovl5, Rps2-ps10, Rgs4, Gm16102, Eya2, Gvin1, P2rx5, Sema3d, Prss23, Tprg1, Arhgef5, Pgrmc2, Rybp, Cd59b, Gm12728, Srgap1, Traf3ip2, Peak1, Ccn3, Stum, Slc25a12, Mcf2l,
Thbs1, Gvin2, Kank1, Tgfb2, Mef2a, Rbm20, Shroom2, Gm5117, Gm28635, Adarb2, Acsl3, Proser2, Ttc39b, Tgfbr2, Kat2b, Gm5540, Lrrc17, Arl5a, Gm21378, Gm15583, Gm8181, Cyp1b1, Arhgap42, Gm43540, Lrrc8b,
Gja1, Vldlr, Fzd8, Tiparp, Mylk, Zfc3h1, Errfi1, Ripor2, Gm20784, Arhgap18, Per3, Cep43, Desi2, Tgfbr3, RP23-74O12.6, Dhrs9, Adrb2, Pdcd4, Gm42927, Meis1, Tagap, Msx2, Hacd2, Cgnl1, Mtus2,
Fabp4, Gpam, Adarb1, Gm14681, Fam43a, Trabd2b, Akirin1, Itgb8, Rpl17-ps9, Atxn7l1, Rab11fip2, Macc1, Blnk, Ldah, Znhit6, Myo18a, Zfp773, Gm904, Lrig1, Sox2, Armc10, Rhbdl2, Mtss1, Haus4
